Organism: Homo sapiens
Source: Enrichr library LINCS L1000 Chem Pert
Set type: genes differentially expressed after treatment with a drug or compound
Resource: https://clue.io/

Up-regulated or higher (90):
- ACOT9 (acyl-CoA thioesterase 9)
- AGER (advanced glycosylation end-product specific receptor)
- AKAP9 (A-kinase anchoring protein 9)
- AKR1B1 (aldo-keto reductase family 1 member B)
- ALDH9A1 (aldehyde dehydrogenase 9 family member A1)
- ALDOA (aldolase, fructose-bisphosphate A)
- ALDOB (aldolase, fructose-bisphosphate B)
- AMFR (autocrine motility factor receptor)
- AMZ2 (archaelysin family metallopeptidase 2)
- ANKRD12 (ankyrin repeat domain 12)
- ARHGAP25 (Rho GTPase activating protein 25)
- ARID1A (AT-rich interaction domain 1A)
- ARSD (arylsulfatase D)
- ATG3 (autophagy related 3)
- ATP5PF (ATP synthase peripheral stalk subunit F6)
- AURKA (aurora kinase A)
- BAP1 (BRCA1 associated deubiquitinase 1)
- BATF (basic leucine zipper ATF-like transcription factor)
- BLVRB (biliverdin reductase B)
- BSPRY (B-box and SPRY domain containing)
- CAPN10 (calpain 10)
- CCDC25 (coiled-coil domain containing 25)
- CCDC7 (coiled-coil domain containing 7)
- CCHCR1 (coiled-coil alpha-helical rod protein 1)
- CCR9 (C-C motif chemokine receptor 9)
- CD3G (CD3 gamma subunit of T-cell receptor complex)
- CD4 (CD4 molecule)
- CD44 (CD44 molecule (IN blood group))
- CD6 (CD6 molecule)
- CD81 (CD81 molecule)
- CDHR1 (cadherin related family member 1)
- CEP72 (centrosomal protein 72)
- CLEC1B (C-type lectin domain family 1 member B)
- CLEC2B (C-type lectin domain family 2 member B)
- CLN3 (CLN3 lysosomal/endosomal transmembrane protein, battenin)
- COPZ2 (coat protein complex I subunit zeta 2)
- CORO1A (coronin 1A)
- CSF2RA (colony stimulating factor 2 receptor subunit alpha)
- DICER1 (dicer 1, ribonuclease III)
- DKK3 (dickkopf Wnt signaling pathway inhibitor 3)
- DMWD (DM1 locus, WD repeat containing)
- DSG2 (desmoglein 2)
- EP300 (EP300 lysine acetyltransferase)
- EPB41L2 (erythrocyte membrane protein band 4.1 like 2)
- ERLIN1 (ER lipid raft associated 1)
- EZH2 (enhancer of zeste 2 polycomb repressive complex 2 subunit)
- FAM234B (family with sequence similarity 234 member B)
- FERMT2 (FERM domain containing kindlin 2)
- GNA15 (G protein subunit alpha 15)
- GNAI2 (G protein subunit alpha i2)
- GOLGA2 (golgin A2)
- GOLGB1 (golgin B1)
- HAUS5 (HAUS augmin like complex subunit 5)
- HEBP1 (heme binding protein 1)
- HIRA (histone cell cycle regulator)
- HLF (HLF transcription factor, PAR bZIP family member)
- HLTF (helicase like transcription factor)
- HNF4G (hepatocyte nuclear factor 4 gamma)
- HSP90B1 (heat shock protein 90 beta family member 1)
- HSPH1 (heat shock protein family H (Hsp110) member 1)
- ISOC1 (isochorismatase domain containing 1)
- ITPK1 (inositol-tetrakisphosphate 1-kinase)
- KCND3 (potassium voltage-gated channel subfamily D member 3)
- KIF2C (kinesin family member 2C)
- KLHL21 (kelch like family member 21)
- KXD1 (KxDL motif containing 1)
- MAN2B1 (mannosidase alpha class 2B member 1)
- MELK (maternal embryonic leucine zipper kinase)
- MPC2 (mitochondrial pyruvate carrier 2)
- NOC2L (NOC2 like nucleolar associated transcriptional repressor)
- NOP14-AS1 (NOP14 antisense RNA 1)
- NREP (neuronal regeneration related protein)
- OLFML2B (olfactomedin like 2B)
- PHGDH (phosphoglycerate dehydrogenase)
- PTK2B (protein tyrosine kinase 2 beta)
- REEP5 (receptor accessory protein 5)
- RETREG2 (reticulophagy regulator family member 2)
- RFC2 (replication factor C subunit 2)
- RITA1 (RBPJ interacting and tubulin associated 1)
- RPAP1 (RNA polymerase II associated protein 1)
- SESN1 (sestrin 1)
- SH3BP5 (SH3 domain binding protein 5)
- SMG7-AS1 (SMG7 antisense RNA 1)
- STIMATE (STIM activating enhancer)
- TBC1D31 (TBC1 domain family member 31)
- TGFB2 (transforming growth factor beta 2)
- UTP14A (UTP14A small subunit processome component)
- XK (X-linked Kx blood group antigen, Kell and VPS13A binding protein)
- ZNF512B (zinc finger protein 512B)
- ZNF586 (zinc finger protein 586)

Down-regulated or lower (71):
- GORASP2 (golgi reassembly stacking protein 2)
- GABBR2 (gamma-aminobutyric acid type B receptor subunit 2)
- PVR (PVR cell adhesion molecule)
- YRDC (yrdC N6-threonylcarbamoyltransferase domain containing)
- GAL (galanin and GMAP prepropeptide)
- TRAPPC6A (trafficking protein particle complex subunit 6A)
- KNG1 (kininogen 1)
- CASP2 (caspase 2)
- POU3F2 (POU class 3 homeobox 2)
- ZSCAN12 (zinc finger and SCAN domain containing 12)
- ZZEF1 (zinc finger ZZ-type and EF-hand domain containing 1)
- ABCG1 (ATP binding cassette subfamily G member 1)
- EIF5A (eukaryotic translation initiation factor 5A)
- NAV2 (neuron navigator 2)
- API5 (apoptosis inhibitor 5)
- PTPRK (protein tyrosine phosphatase receptor type K)
- CAPRIN1 (cell cycle associated protein 1)
- GNL3L (G protein nucleolar 3 like)
- BIN3-IT1 (BIN3 intronic transcript 1)
- EID1 (EP300 interacting inhibitor of differentiation 1)
- SPAG7 (sperm associated antigen 7)
- MOG (myelin oligodendrocyte glycoprotein)
- CLINT1 (clathrin interactor 1)
- CDC42BPA (CDC42 binding protein kinase alpha)
- EFCAB11 (EF-hand calcium binding domain 11)
- CEP135 (centrosomal protein 135)
- KCNH6 (potassium voltage-gated channel subfamily H member 6)
- HESX1 (HESX homeobox 1)
- NRP1 (neuropilin 1)
- ZP2 (zona pellucida glycoprotein 2)
- RAB11FIP2 (RAB11 family interacting protein 2)
- CSGALNACT2 (chondroitin sulfate N-acetylgalactosaminyltransferase 2)
- ZNF862 (zinc finger protein 862)
- CDK16 (cyclin dependent kinase 16)
- CLIC4 (CLIC family member 4)
- ANAPC5 (anaphase promoting complex subunit 5)
- RRN3 (RNA polymerase I transcription factor RRN3)
- ZRSR2 (zinc finger CCCH-type, RNA binding motif and serine/arginine rich 2)
- IFFO1 (intermediate filament family orphan 1)
- CLEC7A (C-type lectin domain containing 7A)
- TMEM109 (transmembrane protein 109)
- ZNF839 (zinc finger protein 839)
- ADAMTS7 (ADAM metallopeptidase with thrombospondin type 1 motif 7)
- OGDH (oxoglutarate dehydrogenase)
- HINT1 (histidine triad nucleotide binding protein 1)
- ZSCAN16 (zinc finger and SCAN domain containing 16)
- CALU (calumenin)
- CAPNS1 (calpain small subunit 1)
- ARHGAP32 (Rho GTPase activating protein 32)
- ZNHIT1 (zinc finger HIT-type containing 1)
- ZNF93 (zinc finger protein 93)
- CDKN1A (cyclin dependent kinase inhibitor 1A)
- ZYX (zyxin)
- TOX4 (TOX high mobility group box family member 4)
- DUSP7 (dual specificity phosphatase 7)
- FPGS (folylpolyglutamate synthase)
- CARMIL1 (capping protein regulator and myosin 1 linker 1)
- CENPC (centromere protein C)
- TERF1 (telomeric repeat binding factor 1)
- POLR1HASP (POLR1H antisense, pseudogene)
- ZNF84 (zinc finger protein 84)
- ACSL5 (acyl-CoA synthetase long chain family member 5)
- NR4A3 (nuclear receptor subfamily 4 group A member 3)
- ADCY9 (adenylate cyclase 9)
- ZPBP (zona pellucida binding protein)
- ZNRF4 (zinc and ring finger 4)
- CD164 (CD164 molecule)
- CALY (calcyon neuron specific vesicular protein)
- CHIC2 (cysteine rich hydrophobic domain 2)
- MBD3 (methyl-CpG binding domain protein 3)
- AKTIP (AKT interacting protein)

Gene list: CPC020 HCC515 6H-BRD-A49848186-10.0
